# Deep Gsk-126 Her2 Tumours GSE136300 1

Organism: Homo sapiens
Source: Enrichr library RNAseq Automatic GEO Signatures Human
Set type: genes differentially expressed between conditions of a GEO RNA-seq study

Up-regulated or higher (250):
AKR7A2P1, TTLL4, H3C13, SACK1D, FCGR2A, ATG16L2, MGP, ST6GALNAC2, EFHD1, CTD-2192J16.17, H2AC4, PCDH17, FNIP2, SLC39A8, H1-5, ACKR3, MTSS1, PPP1R27, HSPH1, FIGN, BRINP2, LRP1B, RSU1P3, RP1-34L19.1, NXPH1,
MT-ND2, SERPINI1, CDH10, KITLG, PRKG1, TNFSF11, ELMO3, MTATP6P1, STOM, ARHGAP24, NCAM2, H2AC13, SMC4, MT-ATP8, H3C11, CLN3, BMPR1B, DMPK, PPP1R9B, JAG2, SGO2, TUBB4AP1, C19orf12, MYL6BP1, TICRR,
SIRAL2, FBXO17, UGDH, RBM14, UBE2C, GOLGA8CP, COL10A1, RP11-641D5.1, H4C14, TRMU, GULP1, H2AC12, FLRT3, SLC39A10, GTSE1, RASGEF1A, CADM1, PLOD3, H2BC14, BAALC, NRK, S100A1, SEPHS1P1, GPR180, LAMB1,
ERBB4, RP11-599B13.9, MICALL2, H2BC18, BEND6, RUMY3, LMX1B, H4C3, PCED1B, NCF1B, IFT122, GREB1L, H2AC14, EDNRA, SHISA6, ABCG8, GAS2L3, H3C14, H3C15, H2BC3, ANKRD30B, PCDH9, OTOR, ANO7, GSDMB,
NELL2, LLNLR-304A6.2, ENPP1, CDC42EP5, LAMA5, COL7A1, PLXND1, TRIM59, R3HDM2P1, DOT1L, TNK2, CA2, ANLN, P2RY6, PLOD2, H2BC7, GPRIN3, CD5L, CCNF, KIAA0040, GXYLT1, FOXS1, RP1-34B20.21, WDR62, STX1B,
SMAD6, AC090154.1, SLC30A1, GNAI1, SACK1B, ANKRD20A8P, SYT15, GNB4, MST1R, TMEM94, CTD-2114J12.1, NXPE3, H3C8, CENPA, VARS1, PTPRG, ARHGEF26, ICOSLG, EVL, H3C3, DIO2, MS4A7, SNRPCP15, SSTR1, LDLR,
HPCAL1, PECR, NCKAP5, H1-10, CDK4P1, ARID3A, MBOAT2, POTEH, SACK1A, OPRD1, SMG9, H1-4, SNAI1, RUMY2, KPNA2, ADGRE5, H2BC10, ADA, ENG, RP11-216L13.17, ADGRG6, STXBP6, APBB2, ZNF354B, RP11-21M7.2,
NBPF5P, DNAJC1, TCAP, HBB, AMIGO2, GOLIM4, HSPA4L, SNRPGP4, MUM1, CPT1C, H2AC7, TBX1, KYNU, CARD14, AGR2, RP11-243J16.8, PFKFB4, CH507-9B2.1, PPEF2, RP11-206F17.2, RBBP8NL, EME1, MDC1, RUMY1, HSPG2,
TMTC3, DEGS1, HJURP, NPM1P14, ST6GALNAC4, FAM9B, ZSCAN31, CKS2, CTNNAL1, IGLV1-51, CNRIP1, ATP2B1, DNASE1, TRPS1, H3C1, RTTN, KLHL13, FRMD4A, PCDH10, ABCC5, PTPN22, LIN28A, AURKA, AOC2, ZDHHC11,
CHORDC1, ROCK1P1, RHOH, GMNN, LST1, KLF10, DLX3, CRISPLD1, ABHD3, PFKFB1, HNRNPH1P3, NFE2L3P1, KCNH7, GLIS2, HAL, HEY1, PKIA, AC009133.22, ALOX12B, RP11-1070B7.1, PRSS53, SMTN, ABCB9, RP1-169K13.3, DIPK2A

Down-regulated or lower (250):
AC009022.1, AC023283.1, AC069513.1, AC096579.13, AC136352.3, ACSF2, ACSL1, ADGRF4, ALDH1A3, ALDH3A1, ALDH5A1, ALOX5, AMY1A, ANKRD35, ANXA3, APOBEC3A, ARHGEF28, ARX, ATP1B1, ATP2C2, B3GALT5, B3GNT3, B4GALT5, BACE2, BATF2,
BEX3, BTC, C1orf116, C1RL, C6orf132, CACNB3, CALHM6, CAPN5, CARD6, CASP4, CCN3, CCNJL, CD24, CD44, CDC14B, CEACAM6, CEACAM7, CELF6, CFAP263, CGNL1, CLDN4, CLMN, COL21A1, COXFA4L3, CRYL1,
CX3CL1, CXCL1, CXCL10, CXCL11, CXCL16, CXCL17, CYFIP2, CYP2F1, CYP4B1, CYP7B1, DAPP1, DTX2, DTX4, DYNLT3, EEF1A2, ELF3, ELOVL7, EN2, ENPP4, EPS8L1, EXPH5, FAM171B, FAM20C, FAM3D, FBLIM1,
FCGRT, FER1L6, FOLH1, FTH1, FUCA1, FUT3, FXYD5, GABRP, GALNT5, GAN, GBP3, GCNT2, GDF15, GLRB, GNE, GPR87, GPRC5A, GTF2IP4, GXYLT2, HDX, HKDC1, HLA-E, HNF4G, HOPX, HOXB2,
HOXB3, HOXB6, HOXB8, HSD17B3, ID4, IFI16, IFIT2, IFIT3, IGF2, IL1RN, INPP4B, IPCEF1, ITGB8, KAZN, KIAA0513, KIF1A, KLF5, KLK5, KLK6, KLK7, KLK8, KRT23, KRT4, KRT78, L1CAM,
LBH, LCN2, LGALS3, LIFR, LIPH, LONRF2, LRIG1, LRTM2, MACC1, MAL, MALL, MAP2, MAP3K1, MBOAT1, MCTP2, MDK, MPZL2, MS4A8, MSLN, MTURN, MUC15, MUC16, MUC20, MUC21, MUC4,
MUC6, MYH14, MYO5B, NCCRP1, NCF2, NDRG2, NEO1, NET1, NKD1, NTN1, OASL, OPTN, OR10H1, PARM1, PCDHB2, PCDHB3, PCDHGA10, PCSK9, PDE10A, PJA1, PLAAT4, PLEKHA2, PLEKHG7, PODXL, PPIC,
PPL, PRKAA2, PRKACB, PSCA, PTPRH, RAB11FIP1, RABGAP1L, RASGEF1B, RASSF5, REEP1, RHOU, RND3, RNF141, RORA, RP11-1275J23.3, RPS6KA2, RRAGD, RTP4, SAMD12, SAMD9, SCEL, SCNN1A, SECTM1, SEL1L3, SERPINB1,
SFMBT2, SGPP2, SH3BGRL2, SH3RF2, SLC15A1, SLC16A9, SLC2A12, SLC46A3, SLC9A2, SLC9A4, SLCO4A1, SLFN5, SLPI, SNPH, SNRPCP11, SNTB1, SOWAHB, SOX2, SPNS2, SRD5A3, ST6GAL1, ST6GALNAC1, STEAP1, STEAP2, STK38L,
TACC2, TACSTD2, TAPBP, TCEAL8, TCN2, TGFA, THEMIS2, TLR1, TLR3, TMEM170B, TMEM71, TMPRSS3, TMPRSS4, TMSB15A, TNIK, TOM1L2, TTC9, UGT3A2, UPK3B, VILL, VPS37B, VWA5A, ZNF322, ZNFX1, ZSWIM4

Study: GSE136300
